Tofacitinib_A-172
Homo sapiens, Harmonizome dataset Tahoe Therapeutics Tahoe 100M Perturbation Atlas

Tofacitinib perturbation in A-172 cell line (Tahoe Therapeutics)

Set type: drug perturbation
Association: gene-drug perturbation associations by differential expression of gene following drug perturbation
Measurement: gene expression by RNA-seq

Increased expression (100):
GAPDH HSPA5 UBC FNDC3B GLIS3 SQSTM1 SPTBN1 HSP90B1 FTH1 AKAP12 IFITM3 LOX B2M MARCKS VCL FTL CDH13 ARL15 TTC3 PDLIM5 VEGFC STC1 MB21D2 FBXO11 INTS6
SLC4A7 IARS1 UBAP2 IFITM1 ZFP36L1 HLA-B ARIH1 ARHGEF10 HSPB1 ITGB1 LAMC1 DYRK1A DCAF6 UBAP1 HILPDA LHFPL2 LDHA PALM2AKAP2 ANO6 TAOK1 VDAC1 ZSWIM6 ADM ZNF207 GFPT1
FNBP1L RHEB DNAJC3 AKAP9 FMNL2 SCD EFNA5 FAM107B COPA NAP1L1 RPL28 RHOBTB3 MORF4L2 MAP1B ATP2B4 FXR1 GLS2 FBXL2 SLC9D1 USP12 HERC4 SLC22A23 GOLGB1 NUFIP2 AGPAT4
ABTB2 CALU CD99 RAB2A NHS KDM5B UBTD2 RNF169 HERPUD1 PKM IQGAP1 CSTB PICALM ERO1A LMAN1 RPS23 ZFAND3 RTN3 JMJD1C HUWE1 RALA RFTN1 TFG CCNY DLGAP3

Decreased expression (100):
- VIM (vimentin)
- SPARC (secreted protein acidic and cysteine rich)
- ABCA1 (ATP binding cassette subfamily A member 1)
- COL5A1 (collagen type V alpha 1 chain)
- KCNQ5 (potassium voltage-gated channel subfamily Q member 5)
- PODXL (podocalyxin like)
- ABI3BP (ABI family member 3 binding protein)
- IGFBP3 (insulin like growth factor binding protein 3)
- RSAD2 (radical S-adenosyl methionine domain containing 2)
- STAT1 (signal transducer and activator of transcription 1)
- FN1 (fibronectin 1)
- COL8A1 (collagen type VIII alpha 1 chain)
- SAMD9 (sterile alpha motif domain containing 9)
- MX2 (MX dynamin like GTPase 2)
- ZC3HAV1 (zinc finger CCCH-type containing, antiviral 1)
- RIGI (RNA sensor RIG-I)
- PARP14 (poly(ADP-ribose) polymerase family member 14)
- IFIT2 (interferon induced protein with tetratricopeptide repeats 2)
- FLNB (filamin B)
- IFIT3 (interferon induced protein with tetratricopeptide repeats 3)
- DDX60 (DExD/H-box helicase 60)
- RNF213 (ring finger protein 213)
- MEIS2 (Meis homeobox 2)
- DDX60L (DExD/H-box 60 like)
- GBE1 (1,4-alpha-glucan branching enzyme 1)
- DIRAS3 (DIRAS family GTPase 3)
- KLF7 (KLF transcription factor 7)
- DCBLD2 (discoidin, CUB and LCCL domain containing 2)
- CUX1 (cut like homeobox 1)
- TMSB10 (thymosin beta 10)
- FBXL7 (F-box and leucine rich repeat protein 7)
- FLNA (filamin A)
- ZBTB20 (zinc finger and BTB domain containing 20)
- DPYSL2 (dihydropyrimidinase like 2)
- DCLK2 (doublecortin like kinase 2)
- LOXL2 (lysyl oxidase like 2)
- PLOD2 (procollagen-lysine,2-oxoglutarate 5-dioxygenase 2)
- PFKP (phosphofructokinase, platelet)
- DKK1 (dickkopf Wnt signaling pathway inhibitor 1)
- NAV2 (neuron navigator 2)
- UAP1 (UDP-N-acetylglucosamine pyrophosphorylase 1)
- WARS1 (tryptophanyl-tRNA synthetase 1)
- NDRG1 (N-myc downstream regulated 1)
- IFI16 (interferon gamma inducible protein 16)
- ADAR (adenosine deaminase RNA specific)
- XRN1 (5'-3' exoribonuclease 1)
- SAMD9L (sterile alpha motif domain containing 9 like)
- OASL (2'-5'-oligoadenylate synthetase like)
- RPS6KC1 (ribosomal protein S6 kinase C1)
- MYADM (myeloid associated differentiation marker)
- ZMYND8 (zinc finger MYND-type containing 8)
- ZNFX1 (zinc finger NFX1-type containing 1)
- TMSB4X (thymosin beta 4 X-linked)
- FNDC3A (fibronectin type III domain containing 3A)
- SEMA5A (semaphorin 5A)
- MSI2 (musashi RNA binding protein 2)
- PRELID2 (PRELI domain containing 2)
- SIPA1L3 (signal induced proliferation associated 1 like 3)
- ITGA3 (integrin subunit alpha 3)
- TAGLN2 (transgelin 2)
- TRAM2 (translocation associated membrane protein 2)
- PBX3 (PBX homeobox 3)
- IFIH1 (interferon induced with helicase C domain 1)
- PRKAG2 (protein kinase AMP-activated non-catalytic subunit gamma 2)
- ADAMTS6 (ADAM metallopeptidase with thrombospondin type 1 motif 6)
- ITFG1 (integrin alpha FG-GAP repeat containing 1)
- TNS3 (tensin 3)
- OSMR (oncostatin M receptor)
- TDRD7 (tudor domain containing 7)
- MT1X (metallothionein 1X)
- CD109 (CD109 molecule)
- PLSCR1 (phospholipid scramblase 1)
- KMT2C (lysine methyltransferase 2C)
- RAI1 (retinoic acid induced 1)
- TOX (thymocyte selection associated high mobility group box)
- PRSS23 (serine protease 23)
- ITGA5 (integrin subunit alpha 5)
- CBX3 (chromobox 3)
- SRPK2 (SRSF protein kinase 2)
- TUBB6 (tubulin beta 6 class V)
- IFI44L (interferon induced protein 44 like)
- GIGYF2 (GRB10 interacting GYF protein 2)
- EGFR (epidermal growth factor receptor)
- PLCB4 (phospholipase C beta 4)
- IL1RAP (interleukin 1 receptor accessory protein)
- NUCKS1 (nuclear casein kinase and cyclin dependent kinase substrate 1)
- TPI1 (triosephosphate isomerase 1)
- OAS3 (2'-5'-oligoadenylate synthetase 3)
- SLC39A11 (solute carrier family 39 member 11)
- TBC1D9B (TBC1 domain family member 9B)
- NF1 (neurofibromin 1)
- RBMS3 (RNA binding motif single stranded interacting protein 3)
- PGK1 (phosphoglycerate kinase 1)
- INVS (inversin)
- FGF13 (fibroblast growth factor 13)
- OR51B5 (olfactory receptor family 51 subfamily B member 5)
- MBD5 (methyl-CpG binding domain protein 5)
- LRRFIP1 (LRR binding FLII interacting protein 1)
- GNB4 (G protein subunit beta 4)
- AUTS2 (activator of transcription and developmental regulator AUTS2)
